SYK druginhibition human GSE43510 sample 2059
Homo sapiens, Enrichr library Gene Perturbations from GEO

Study: GSE43510
Set type: genes differentially expressed after knockdown, knockout, mutation or overexpression of the named gene
Resource: http://www.ncbi.nlm.nih.gov/geo/

Up-regulated or higher (327):
AACS, AASDH, ABCA5, ACCS, ACOX1, ACSM3, ACSS1, ADA2, ADM, ADPRM, AGO4, AICDA, ALDH6A1, ALG6, ANKRA2, ANKRD13C-DT, ANKRD36BP2, AP3B1, APLP2, APOD, ARID5A, ASAP2, ATG10, ATL1, ATM,
ATP6V1G3, ATP8A1, ATP8A2, BAZ2B, BBS10, BBS12, BBS2, BBS4, BEST3, BICD2, BIRC2, BRD8, BTBD8, BTG1, C11orf65, C14orf93, C2orf68, CAPN12, CBX7, CBY1, CCDC112, CCDC121, CCDC146, CCDC28A, CCNDBP1,
CCRL2, CDC25C, CDC42BPB, CDHR3, CDK13, CDKL1, CEP126, CEP19, CEP44, CFAP263, CFAP44, CHN2, CHST15, CLHC1, CLTRN, COL9A3, CPTP, CREB3L4, CREBRF, CRYGS, CSNK1E, CTPS2, CTSO, CTTNBP2NL, CXCR4,
CYB5D2, CYTH3, DAPL1, DDB2, DEPP1, DHFR2, DHRS2, DHTKD1, DMD, DNAJC6, DORIP1, DPEP2, DPP4, DVL1, DYNC2LI1, EDEM1, EFHC1, ENTPD6, ERMAP, ERMARD, ETFRF1, EVA1B, EZR, FAM161A, FAM209A,
FAM3B, FANK1, FBH1, FBXL4, FBXO15, FBXW4, FCHO2, FOXP1, FRAT1, GAB1, GAB2, GADD45A, GCC2, GGTA1P, GIMAP1, GIMAP2, GIMAP4, GIMAP6, GINM1, GIPC2, GKAP1, GNG11, GPR19, GRAMD1C, GSAP,
H2AC6, H2BC11, H2BC5, HBP1, HCG27, HCK, HERPUD2, HMGCL, HRK, HSH2D, IFT20, IFT57, INAFM1, ING4, JAK1, JMY, KANK2, KANSL1-AS1, KBTBD3, KCTD21, KDSR, KHNYN, KIZ, KLHDC2, KLHL2,
KLHL24, KLHL27, LDLRAD4, LGMN, LINC00324, LINC00339, LRCH1, LRP11, LRRC37A3, LRRC75B, LRRIQ3, LXN, LYPLAL1, LYRM9, MAD1L1, MAP4K5, MARCHF3, MEIG1, MEIS2, METTL23, METTL25B, MINPP1, MME, MMP28, MND1,
MNS1, MOB3B, MORC3, MXD3, NBR1, NEK7, NPHP3, NSMCE1, NUAK2, NUDT12, NUDT13, NUDT7, OAS1, OPN3, OPTN, OSBPL1A, OSCP1, OSGEPL1, OSR2, PABPC1L, PAN2, PAQR8, PBXIP1, PCBD2, PCGF5,
PCMTD1, PCMTD2, PCYOX1, PELI2, PEX1, PFN4, PGM2L1, PHF8, PIEZO1, PIGV, PIM1, PJVK, PLA2G15, PLAG1, POLI, PPCS, PRKAG1, PRKCB, PRKX, PRXL2A, PSRC1, PTAR1, PTPRE, RAG1, RAMP1,
RAPGEF2, RASSF4, RASSF6, RBKS, RBM26-AS1, RBM43, RDM1, RECK, REXO2, RGS1, RGS2, RMI2, RNF13, ROR1, RPGRIP1, RRM2B, RSPH3, RWDD2A, SAV1, SBF2, SCAPER, SCN11A, SDHAF4, SENP8, SEPSECS,
SERPINI1, SESN1, SH3BGR, SIPA1L2, SKAP1, SLC16A9, SLC22A15, SLC25A6, SLC66A3, SLC9A7, SMAD1, SOCS2, SOX12, SPATA7, SPIN4, SPSB3, SPTA1, ST14, ST3GAL5, ST6GALNAC3, STAG3, STARD9, SUSD3, SVBP, SWI5,
SYCP2, SYF2, TAGAP, TAS1R1, TBC1D32, TBCK, TCF4, TCFL5, TESK2, TGFBR3, TLE4, TMEM107, TMEM128, TMEM154, TMEM187, TMEM263, TMPRSS15, TNFRSF1A, TNFSF13B, TP53INP1, TRADD, TRIB2, TRIM66, TRIO, TSC22D3,
TTC8, TULP4, UBALD2, USP53, VAMP4, VPS26B, VSNL1, WASF2, WASF3, WBP2NL, WDR11, WSB1, YIPF1, YPEL1, YPEL3, ZBTB48, ZC2HC1A, ZC3H6, ZMAT1, ZNF22-AS1, ZNF558, ZNF596, ZNF623, ZNF630, ZNF831,
ZSCAN31, ZSWIM6

Down-regulated or lower (273):
ACTN1, ADA, ADGRD1, AHSA1, AIM2, AKNA, ARHGEF3, ATAD3A, ATF5, ATP2A3, BAG2, BANK1, BASP1, BCL6, BEND4, BLNK, BPGM, BST2, C12orf75, C1orf220, CALML4, CBFA2T3, CCDC69, CCDC86, CCR6,
CD180, CD1C, CD22, CD72, CD79A, CD86, CDV3, CETP, CHCHD10, CHD4, CHORDC1, CHST2, CKAP4, CLECL1, CMTM3, COA7, CORO1A, CSK, CTSZ, CYP26A1, CYRIA, DBN1, DDN, DDX39A, DENND3,
DFFB, DHCR24, DHCR7, DHRS9, DIP2C, DNAJA1, DNAJB1, DOK3, DUSP2, DUSP6, DUSP7, EAF2, EBF1, EMB, ERF, EVI2B, FADS1, FADS3, FAM107B, FAM78A, FCGR2B, FCHSD2, FCRLA, FDFT1, FERMT3,
FKBP4, GAPT, GBP1, GCNT2, GPATCH4, GPR18, GPR82, GRPEL1, HIRA, HK2, HMCES, HMGCR, HMGCS1, HPDL, HSPA2, HSPA4L, HSPA5, HSPA8, HSPA9, HSPH1, HVCN1, ID2, ID3, IDI1, IER2,
IFI30, IFI44L, IFIT1, IFIT3, IFIT5, IFNLR1, IGLL1, IGSF6, IKZF3, INHBE, INKA1, INSIG1, IQSEC1, IRAG2, ISOC2, ITGA4, ITGAL, KCNN4, KLF10, KMO, LAT2, LCK, LDLR, LIG4, LIMA1,
LINC00158, LPCAT1, LRP8, LRRC2, LRRC32, LRRC34, LRRK2, LYAR, LYL1, LYSMD2, MACC1, MAT2A, MCOLN2, MEF2C, MFHAS1, MFSD2A, MIR29C, MIR646HG, MKNK2, MLLT11, MOB3A, MS4A1, MSMO1, MX1, MYBBP1A,
MYBPC2, MYO5C, N4BP3, NAA15, NAPSB, NCF4, NDUFAF4, NEK6, NOL4, NOP16, NTF3, NUFIP1, P2RY8, PA2G4, PAG1, PAK1IP1, PALD1, PARP9, PDIA3, PEA15, PGAM5, PHACTR1, PHF23, PIK3AP1, PITX1,
PKIG, PLAU, PLCG2, PLD6, PLEK, PLEKHA2, PLEKHO1, PLXNB2, PMEPA1, PNO1, PNP, POU2F2, PPARGC1B, PPP1R18, PPRC1, PRICKLE1, PRR7, PTEN, PTPN7, PTPRCAP, PXK, RAB33A, RAC2, RALGPS2, RAP1GAP2,
RASGRP1, RASSF2, RETREG1, RFTN1, RGS19, RNF175, RPL27A, RRP15, RRS1, S1PR1, S1PR2, SAMD9L, SASH3, SCD, SDF2L1, SEL1L3, SERHL2, SHISA3, SIPA1, SIT1, SLC15A4, SLC2A6, SLC38A5, SLC3A2, SLC7A5,
SLCO4A1, SMARCB1, SNORD50A, SPIB, SPP1, SQLE, ST3GAL6, ST6GALNAC4, STIP1, STK17B, STRBP, SURF6, SWAP70, SYNGR1, TASL, TBC1D10C, TFEB, TFRC, THUMPD1, THY1, TLCD3A, TLR10, TLR7, TMC8, TMEM200A,
TMEM64, TNFAIP8, TNFSF4, TOR4A, TPM4, TRIP6, TTC7A, UAP1L1, UBE2J1, UTP15, UTP18, UTP20, VAV3, VNN1, VPREB3, VWCE, WNT5A, WWC3, XAF1, ZBTB2, ZNF114, ZNF296, ZNF827
